Gene list: CPC006 VCAP 24H-BRD-K52075040-44.4
Species: Homo sapiens
Database: Enrichr library LINCS L1000 Chem Pert
Set type: genes differentially expressed after treatment with a drug or compound
Resource: https://clue.io/

Up-regulated or higher (179):
AASS, ABAT, ABCA1, ACO2, ADCY3, ADCY9, ADCYAP1, ADD3, ADH5, AKAP9, ALDOB, ALOX5AP, AMT, AMZ2, ANKRD12, APBB2, APEH, APOB, APOBEC3G, APOE, ARHGAP26, ASAH1, ASF1A, ATAD2, ATRX,
BLCAP, BMP7, BNC2, BTN3A3, C11ORF48, C12orf43, C2CD5, CACNA1I, CALCRL, CALD1, CANT1, CAPRIN1, CARD10, CASKIN2, CBLL1, CCL25, CCR3, CD40, CD55, CD81, CD93, CDH15, CDHR1, CDKN2A, CEBPD,
CELSR3, CEP104, CEP97, CFH, CGGBP1, CHMP1B, CHRM5, CLDN8, CLEC16A, CLN3, COCH, COX7A2, COX7B, CRB1, CRBN, CREB1, CRY2, CSF2, CSN3, CT62, CTF1, DDX18, DHRS7, DICER1, DMAC2L,
DMRT1, DNMT3L, DSE, DST, DTL, DYNC1LI1, ECHS1, EDA, EDA2R, EDNRB, EI24, EMILIN1, EP300, EPOR, EPS8, ERAP1, ERG28, ERGIC3, ERLIN1, ETV2, EVC, FAM184A, FBXO24, FKBP1A, FRS2,
FZD1, GADD45A, GAPDH, GARRE1, GJD2, GNG5, GREM1, GTF2E2, GTSE1, H4C1, HAX1, HBB, HCG4B, HSPH1, ICAM2, IGHM, ITGA2, ITGB3, JMJD7, JUN, KAZN, KCND3, KDR, KIF18B, KNG1,
LHX1, LINC03124, LOC100170939, LOXL1, LYRM1, MBNL2, MELK, METTL4, MNAT1, MPC2, MRM1, MVB12B, MYLK, NOC2L, NOL3, NPBWR2, NPRL2, NPRL3, NR1H2, NR2F6, PHGDH, PKP3, PMPCA, PNLIPRP2, POLD4,
PPP1R14B, PRDX3, PRG4, PSMA7, PTK2B, PTPRF, RASGRF1, RETREG2, RPAP1, RPL18, SASH3, SKIC2, SLC35F6, SMC1A, SOX11, SPACA9, ST3GAL6, STK10, STX1A, SYNGR3, TANK, TBC1D9B, TCP11L1, TGM2, TMEM258,
TP53, WASHC3, ZWILCH, ZWINT

Down-regulated or lower (143):
- HMGCS1 (3-hydroxy-3-methylglutaryl-CoA synthase 1)
- BAHCC1 (BAH domain and coiled-coil containing 1)
- CCDC40 (coiled-coil domain 40 molecular ruler complex subunit)
- KYAT3 (kynurenine aminotransferase 3)
- HMGCR (3-hydroxy-3-methylglutaryl-CoA reductase)
- EPS8L2 (EPS8 signaling adaptor L2)
- PSMG1 (proteasome assembly chaperone 1)
- CTTN (cortactin)
- CSH1 (chorionic somatomammotropin hormone 1)
- EXTL1 (exostosin like glycosyltransferase 1)
- DDX6 (DEAD-box helicase 6)
- PAICS (phosphoribosylaminoimidazole carboxylase and phosphoribosylaminoimidazolesuccinocarboxamide synthase)
- FLNB (filamin B)
- ZZEF1 (zinc finger ZZ-type and EF-hand domain containing 1)
- DNAJC24 (DnaJ heat shock protein family (Hsp40) member C24)
- GRAMD4 (GRAM domain containing 4)
- ART3 (ADP-ribosyltransferase 3 (inactive))
- TEDC2 (tubulin epsilon and delta complex 2)
- CPNE6 (copine 6)
- ZNF783 (zinc finger protein 783)
- BCLAF1 (BCL2 associated transcription factor 1)
- CCDC7 (coiled-coil domain containing 7)
- COL13A1 (collagen type XIII alpha 1 chain)
- FOLH1 (folate hydrolase 1)
- DCP1A (decapping mRNA 1A)
- ACRV1 (acrosomal vesicle protein 1)
- ACKR4 (atypical chemokine receptor 4)
- ZP2 (zona pellucida glycoprotein 2)
- FTCD (formimidoyltransferase cyclodeaminase)
- ATXN2L (ataxin 2 like)
- RIGI (RNA sensor RIG-I)
- ARSJ (arylsulfatase family member J)
- FBN1 (fibrillin 1)
- TENT4A (terminal nucleotidyltransferase 4A)
- AGFG1 (ArfGAP with FG repeats 1)
- DPP6 (dipeptidyl peptidase like 6)
- ZNF79 (zinc finger protein 79)
- DTNA (dystrobrevin alpha)
- CCPG1 (cell cycle progression 1)
- SPTAN1 (spectrin alpha, non-erythrocytic 1)
- GABPB1 (GA binding protein transcription factor subunit beta 1)
- MACF1 (microtubule actin crosslinking factor 1)
- CCDC33 (coiled-coil domain containing 33)
- ZYX (zyxin)
- ZMYM2 (zinc finger MYM-type containing 2)
- LINC00652 (long independently transcribed non-coding RNA 652)
- GUCY1A2 (guanylate cyclase 1 soluble subunit alpha 2)
- CSRNP2 (cysteine and serine rich nuclear protein 2)
- SHLD2 (shieldin complex subunit 2)
- IKBKB (inhibitor of nuclear factor kappa B kinase subunit beta)
- HNRNPAB (heterogeneous nuclear ribonucleoprotein A/B)
- RRP12 (ribosomal RNA processing 12 homolog)
- NPC1 (NPC intracellular cholesterol transporter 1)
- TNIP1 (TNFAIP3 interacting protein 1)
- YRDC (yrdC N6-threonylcarbamoyltransferase domain containing)
- CLK2 (CDC like kinase 2)
- MRPL19 (mitochondrial ribosomal protein L19)
- ZNHIT6 (zinc finger HIT-type containing 6)
- ANXA2 (annexin A2)
- COASY (Coenzyme A synthase)
- SMNDC1 (survival motor neuron domain containing 1)
- CYP4A11 (cytochrome P450 family 4 subfamily A member 11)
- CFLAR (CASP8 and FADD like apoptosis regulator)
- CCND2 (cyclin D2)
- CHMP6 (charged multivesicular body protein 6)
- GRIA3 (glutamate ionotropic receptor AMPA type subunit 3)
- BCL7A (BAF chromatin remodeling complex subunit BCL7A)
- DGKA (diacylglycerol kinase alpha)
- DZIP3 (DAZ interacting zinc finger protein 3)
- PRKACA (protein kinase cAMP-activated catalytic subunit alpha)
- DLGAP1 (DLG associated protein 1)
- EFCAB14 (EF-hand calcium binding domain 14)
- CYP2A6 (cytochrome P450 family 2 subfamily A member 6)
- GAS7 (growth arrest specific 7)
- HLA-DRA (major histocompatibility complex, class II, DR alpha)
- EED (embryonic ectoderm development)
- HGF (hepatocyte growth factor)
- BLTP2 (bridge-like lipid transfer protein family member 2)
- KAZALD1 (Kazal type serine peptidase inhibitor domain 1)
- GNA11 (G protein subunit alpha 11)
- GRM2 (glutamate metabotropic receptor 2)
- GH1 (growth hormone 1)
- CAPN2 (calpain 2)
- SLC39A8 (solute carrier family 39 member 8)
- UBE3B (ubiquitin protein ligase E3B)
- LDAH (lipid droplet associated hydrolase)
- ATP2C1 (ATPase secretory pathway Ca2+ transporting 1)
- ZNRF4 (zinc and ring finger 4)
- NRG1 (neuregulin 1)
- RLBP1 (retinaldehyde binding protein 1)
- URI1 (URI1 prefoldin like chaperone)
- ATG2B (autophagy related 2B)
- ZNHIT2 (zinc finger HIT-type containing 2)
- ZRSR2 (zinc finger CCCH-type, RNA binding motif and serine/arginine rich 2)
- ABHD2 (abhydrolase domain containing 2, acylglycerol lipase)
- ATP6V1D (ATPase H+ transporting V1 subunit D)
- SESN1 (sestrin 1)
- CABIN1 (calcineurin binding protein 1)
- SINHCAF (SIN3-HDAC complex associated factor)
- APOE (apolipoprotein E)
- EDA (ectodysplasin A)
- ZPBP (zona pellucida binding protein)
- ZSCAN12 (zinc finger and SCAN domain containing 12)
- FUT9 (fucosyltransferase 9)
- LPGAT1 (lysophosphatidylglycerol acyltransferase 1)
- TRAM2 (translocation associated membrane protein 2)
- DOCK9 (dedicator of cytokinesis 9)
- CALML5 (calmodulin like 5)
- ZNF839 (zinc finger protein 839)
- FUS (FUS DNA/RNA binding protein)
- CACNG1 (calcium voltage-gated channel auxiliary subunit gamma 1)
- ARF1 (ARF GTPase 1)
- ATP2B1 (ATPase plasma membrane Ca2+ transporting 1)
- ZNF93 (zinc finger protein 93)
- CLIC3 (CLIC family member 3)
- RXYLT1 (ribitol xylosyltransferase 1)
- GART (phosphoribosylglycinamide formyltransferase, phosphoribosylglycinamide synthetase, phosphoribosylaminoimidazole synthetase)
- AKTIP (AKT interacting protein)
- ME2 (malic enzyme 2)
- COBLL1 (cordon-bleu WH2 repeat protein like 1)
- BMP1 (bone morphogenetic protein 1)
- ZNF84 (zinc finger protein 84)
- APOOL (apolipoprotein O like)
- MSH6 (mutS homolog 6)
- CMA1 (chymase 1)
- FER1L4 (fer-1 like family member 4 (pseudogene))
- CLPTM1 (CLPTM1 regulator of GABA type A receptor forward trafficking)
- AKR1B1 (aldo-keto reductase family 1 member B)
- EXTL3 (exostosin like glycosyltransferase 3)
- BZW1 (basic leucine zipper and W2 domains 1)
- ZNHIT1 (zinc finger HIT-type containing 1)
- TJP1 (tight junction protein 1)
- UBE3C (ubiquitin protein ligase E3C)
- CSGALNACT2 (chondroitin sulfate N-acetylgalactosaminyltransferase 2)
- ZSCAN16 (zinc finger and SCAN domain containing 16)
- ARL4A (ARF like GTPase 4A)
- H2AC6 (H2A clustered histone 6)
- STXBP1 (syntaxin binding protein 1)
- POLR1HASP (POLR1H antisense, pseudogene)
- AMH (anti-Mullerian hormone)
- TBX19 (T-box transcription factor 19)
- GABRE (gamma-aminobutyric acid type A receptor subunit epsilon)
- ANXA2P3 (annexin A2 pseudogene 3)
